Silenced gene: ATP1A2
Species: Homo sapiens
Database: CM4AI KOLF21J CRISPRi Gene Perturbation Atlas, Harmonizome

Up-regulated genes (238):
TCIM CBS TMEM212 EMCN PRICKLE3 CPO ERLIN2 ZIC3 SULT1E1 FNDC9 LTA ZNF418 PRMT8 GLB1 CTAGE15 C8orf89 FGB SLITRK5 SLC4A2 ACKR5 PTP4A1 GABRR1 XKR3 UBXN11 KLHDC1
CALHM3 CXCL14 GRXCR2 CXorf65 CACNG3 SCRG1 PADI1 C9orf152 ATOH7 SERPINB8 TMEM204 HP NUP35 ELOVL3 PCDHGA3 GJD2 AP3M1 ARL14EPL VCX3A ASTL SLC4A1 TRIM31 PIH1D2 FFAR4 MS4A13
SHROOM2 KCNS2 ADAD2 NCOA7 FITM1 COL19A1 FAIM2 PSG9 HECTD3 OR6J1 UTS2B ZNF429 ACTR3C TAS2R43 VSTM2B PHACTR3 MAX UBA7 SCGN FADS1 ITPR3 STAT5A SYT5 TSTD2 SLC39A5
GMFG TRIM39 H2BC6 DCN CEACAM16 CHRD PDK4 REELD1 BMP3 HEPN1 ACOXL SERPINB5 TOB1 ESAM RNF138 OXT GARIN6 TLX2 PSMA8 ASH1L ADGRG7 SPEGNB NPBWR1 KLRF2 DHX16
BTNL9 GDAP1 PRRT1 BSX PCDHGC4 HAND2 PITX2 RHBDF2 ROBO2 KRTAP5-2 LITAFD SLC9A2 INSM1 CPB2 BABAM1 MIP FOSB MSLN SLC7A4 CCDC126 PF4V1 TNNI2 MKRN3 KRT15 PLA2G12B
GOLGA8S LORICRIN C1orf115 CARD9 MKI67 ALDH4A1 UNC79 CDH17 IZUMO4 OR2T8 THTPA CYP4A22 LY6L TBKBP1 MLKL ATF3 SLC45A2 SGCA ANKS4B KCNJ14 NHERF4 MAGEA2 KMO GYPB TTC22
CD69 TNFRSF10D SDR9C7 PEX2 FAM228A PIWIL1 DIPK2B NUTM2B EVI2A PI16 ATOH1 MLLT10 MUC20 SCN2B OR10G3 TCF19 CEP15 PCDHA3 PHGR1 TMEM207 PDCL2 F2RL3 CIMIP6 B3GNT8 ZMYND8
ABCC8 LANCL3 PGPEP1 HBA1 GNRHR PRODH2 GPRASP3 RBMX CALML6 OGFOD1 IL26 ANKRD36B MGAT2 PKD2 OTOF CYP26B1 CIB4 PCDHGB5 OVOL3 SNAI2 ANGPTL6 SLC6A13 CATSPERT MRS2 GLUD2
MUCL1 CRTAM HARS2 FCMR KCNT2 CATSPERH SLC2A5 ARL13A DMTN OLFM4 ALDH3B1 OTUD6A THOC1 TEKTL1 SPMIP5 LYZ KRTAP5-10 RABAC1 GNA15 IL21R ZNF212 OR52E5 PLCB3 TEX101 GPR142
SFXN5 PLEKHG7 PSMD9 NPY2R ARMCX5-GPRASP2 SHKBP1 IL22RA1 ARL5C ZNF614 RIIAD1 CFAP161 MT2A SRP68
